Organism: Homo sapiens
Source: Harmonizome dataset LINCS L1000 CMAP CRISPR Knockout Consensus Signatures
Set type: gene perturbation
Association: gene-gene associations by differential expression of gene A following perturbation of gene B
Measurement: gene expression by L1000 assay

Increased expression (249):
MAGEA3, HSPA1A, MAGEA12, GNAS, S100P, MAGEA1, MAGEA4, KRT18, DHRS2, HSPA6, SERPINA1, PLAAT3, MAL, MCAM, LSM5, UCP2, GAB2, RPS4Y1, PRAME, HSPH1, APOLD1, RELB, IL6ST, BAG3, RGS5,
IGF2BP3, ATF3, CYP4B1, ITGA6, EGFL6, GABRE, ATOX1, LEF1, PLEKHA1, UPF3A, MSLN, CHMP4A, H2BC12, VWF, CHPT1, CXCL9, KRT13, GRB14, CXCL13, HHEX, BCAP31, NKX3-1, MSMB, AQP3, PRKCQ,
KLK11, CAV2, RXYLT1, ELF1, RETREG1, HMGA1, PNN, BMP2, CXCL10, PDE8B, MTUS1, DNAJA1, KCNJ16, ADGRG2, ZYX, WFDC2, ANO1, ASAP1, TBL1X, ARG2, PPARG, RBPMS, EGLN1, CCNA2, COL15A1,
HSPB8, GADD45A, PSPC1, PITX1, HSP90B1, CHD7, ZNF281, NHS, LGALS13, CD93, ANXA3, RRAD, SHTN1, TACSTD2, COL9A3, IL1RN, RBM47, NELL2, NID1, TM4SF1, TFPI2, H2BC5, LMO2, CDKN1A, ARMCX6,
GSTA1, TESC, FKBP4, ITM2A, KRT17, MECOM, ABLIM1, ATAD2, LRP4, ATP5F1E, CRIP1, CTSH, SPINK1, MTF2, S100A10, RFX5, TKTL1, SLC25A13, KPNA4, SSX1, SEPTIN8, SERPINB9, TPTE, TSC22D1, TCTA,
CX3CL1, ATP6AP1, SLCO3A1, RUNX3, ANGPT2, CNPY3, TAP1, HACD3, MAGEA11, DDAH1, YAP1, TIMM13, ARGLU1, ALDH1A2, H2BC9, DOCK9, SYNCRIP, ASB9, ZNF185, NSDHL, PIR, SSR4, HSPA4L, SGK1, HMOX1,
EPPK1, FAM50A, GNG11, PDE10A, EFHD2, EIF6, AMDHD2, CRK, ELMO1, CSRP2, ENTPD1, CREBZF, TAX1BP1, KRT14, ITM2C, ATP1B3, CYTL1, MEF2C, FGFR2, TSPAN8, FOXE1, MBOAT7, H2AC8, SASH1, STK24,
MTA1, FYN, FXYD5, NOP56, CHST11, FNBP1, ZMYM2, PTBP3, PMAIP1, MICB, STC1, STXBP6, ARHGEF7, FAM169A, PPFIBP2, ZHX2, LRRFIP1, GCLM, TNFRSF21, DENND5A, EGR1, PELI2, KLF6, SMC1A, PSMA7,
ARHGAP29, LIMCH1, TXNL4A, CD99, ARF3, RBM25, AKAP17A, SLPI, BID, COX6C, WBP11, PSCA, ELOC, USP11, MAPRE1, HLA-DPA1, TBC1D31, TFF1, HMGN3, KLF4, HSPB1, UPF3B, MAGEB2, SELE, ALDH3A1,
AKAP12, SF3A1, MYH9, RPS26, MAFB, KPNB1, ANKRD10, SUPT20H, CXADR, INSR, DSG1, ICAM2, EEF1D, ADAM10, BRD4, CAPG, CD200, MID1, HTATIP2, ATP6V1C1, EPHA2, YAF2, RNF128, IL6R

Decreased expression (250):
TXNDC9, EREG, SELENOP, CXCL12, LTBP1, SFRP4, MFAP5, THBS1, DCN, KLF10, GAS1, CXCL14, CD59, CASP2, S100A8, SEMA3C, PDGFRA, GJA1, S100A9, SDC1, COMP, IFITM2, STMN2, EFEMP1, IFI6,
ADH1B, LOXL1, C14orf132, NUSAP1, IFITM1, IL13RA2, LMO3, COLEC12, ENC1, ECI2, AKR7A3, COL11A1, XYLT1, AKR7A2, NOL3, LOX, FBLN1, TAGLN, IGFBP5, THBS2, IL1R1, PPP3CB, COG7, MCOLN1, SEL1L3,
EAF2, FAM3C, MT1E, MEN1, BEX1, SIRT3, AEBP1, CEP15, FEZ1, LYVE1, GSE1, THY1, RNASE1, TUBB2A, KCNS3, SLC15A2, GLS, LRRC15, NUDT11, DPYD, CEMIP, PPP1CB, GLO1, TPBG, CTSK,
HS3ST2, CCN5, FOXC1, ADH5, LRP1, HPGD, CPA3, AREG, IFRD2, PCSK1N, CCNB1, CRYM, TIPRL, SKIC8, CYB5R1, CEL, NR2F1, NFASC, SEMA4C, FSTL1, MGAT2, TXNIP, STEAP3, TBC1D16, PTPRN2,
GPNMB, PLAT, PTPRZ1, CD248, MOXD1, KIFAP3, FST, PXDN, UBE2N, SPON1, SNCA, TTC19, LXN, TCFL5, PTGIS, GPM6B, CHGB, COL6A3, MS4A4A, APLP2, ARID4A, SRPX, SLC16A1, MMP1, CCDC85B,
PDGFD, FAM30A, GYPC, TAGLN3, C1QTNF3, KRCC1, PTK7, ENPP1, UGDH, IGFBP6, PPA2, ALCAM, FCGR2B, LDAF1, PIP5K1B, ACTA2, PEX11B, PON3, TIMP3, SUMO3, PIK3R1, ANK2, ASPN, ITGBL1, GLUL,
TTC38, SYT1, USP32P2, TUBB3, ELN, MXRA8, C4BPA, BPHL, KDELR2, CDC25B, BCL2A1, LRRC17, MCM6, RUNX1, SSPN, P4HA1, SERPINE2, PRKAR2B, FBXO3, APOD, HMGCR, EFHD1, VSIG4, ENPP4, CTSZ,
RGS4, SLC5A6, INHBA, NPIPB3, ARHGEF10, PDHX, UROD, MAD2L1, GCA, RTN3, PDGFRL, RTN2, ADARB1, MFAP2, SUGCT, RCAN1, GRSF1, TRIB2, SST, INSM1, ALOX15B, CADM1, RBM3, JCHAIN, MAP7,
CDH11, CYBRD1, HMGN4, DCK, DENND1B, KIF1A, CHI3L1, SLC26A2, HOXB5, GFPT2, CCNB2, TSPYL1, SLC25A14, BNIP3L, SALL2, LY96, ISLR, LEPR, ALDH1A3, BMI1, IDO1, IRX5, COMMD8, CDO1, SOCS5,
GFAP, COX7A2L, LAMP5, RPL10, ABCF1, CACNA2D2, ENO2, GPM6A, HADHA, BLTP1, DLST, HBD, NOTCH2, PLAU, SCRG1, RLIG1, SUPV3L1, EIF5A, NID2, SNCAIP, GALNT1, PPP2R1A, CIT, SMYD3, ITGB4

Gene set: NAT1
N-acetyltransferase 1 (arylamine N-acetyltransferase). This gene is one of two arylamine N-acetyltransferase (NAT) genes in the human genome, and is orthologous to the mouse and rat Nat2 genes. The enzyme encoded by this gene catalyzes the transfer of an acetyl group from acetyl-CoA to various arylamine and hydrazine substrates. This enzyme helps metabolize drugs and other xenobiotics, and functions in folate catabolism. Multiple transcript variants encoding different isoforms have been found for this gene. [provided by RefSeq, Aug 2011] (NCBI Entrez Gene Database, 9)
Link: https://ncbi.nlm.nih.gov/gene/9
